Organism: Homo sapiens
Source: Enrichr library LINCS L1000 Ligand Perturbations
Set type: genes differentially expressed after treatment with a ligand
Resource: https://clue.io/

Up-regulated or higher (159):
ACAT2, ACKR1, ADAM19, ADAMTS1, ADIRF, AKAP12, AKR1C2, ALG5, APOLD1, ATP2A2, AUTS2, BCAM, BCL6, CA12, CAV1, CCL19, CCL2, CD2, CDR2, CEMIP2, CES1, CFB, CFI, CHIC2, CHIT1,
CHRDL1, COL2A1, COMP, CORO2B, CPB1, CSDE1, CST3, CXCL11, CXCL12, CXCL13, CXCL2, CXCL9, CYB5R3, DKK1, DKK3, DMBT1, DPM3, DUSP5, DYNLT1, ECHDC2, EFNA1, ELMO1, ENPP1, ERAP2, F12,
FBLN1, FCER1G, FHL1, FILIP1L, FXYD3, G6PD, GALNT14, GAP43, GBP1, GBP2, GFPT2, GLCE, GLUL, GPX3, HDGFL3, HEG1, HLA-DPA1, HOPX, HSPB8, IGFBP2, IL2RG, IQGAP1, JAK1, KANK1, KCNMA1,
KRCC1, KRT18, KRT19, LAMP3, LHFPL6, LRP1, LRP8, LYZ, MAVS, METRN, MGP, MMP9, MSRB2, MTA1, MYH10, NAGK, NCK1, NFIB, NIBAN1, NKX3-1, NMRK1, NMU, NR3C1, NRN1, NUPR1,
OAS3, OBSL1, ODC1, PAK2, PDGFC, PDPN, PLA2G2A, PLEKHO1, PLS3, PPP1R3C, RAD23B, RAD51C, RARRES2, RBP4, RBPMS, RGL1, RGS5, RHOB, RNF167, ROBO1, RPS26, RPS6KA2, SAMD4A, SCD, SCML1,
SCO2, SERPINA1, SERPINA3, SERPINA5, SERPINF1, SERPING1, SFRP4, SIGLEC1, SLC20A1, SLC2A3, SMARCA2, SOD3, SORBS3, SPRR2B, SPRR3, STC1, SULF1, SYNE1, SYNE2, TAF15, TARBP1, TBX3, TCF4, TFPI2, THBS1,
TIMP3, TM4SF1, TNFSF4, TPD52L1, TSPAN13, TUFT1, VAMP5, ZBED2, ZFP36L2

Down-regulated or lower (162):
ABCC4, ACSL1, ADAMTS5, ADCY2, AKR1B1, ALCAM, ANKRD11, ANXA3, AQP1, ARFGEF2, ASPH, AZIN1, BANK1, BBOX1, BOP1, BTBD3, C8orf33, CA2, CALML5, CAPG, CDKN1C, CLC, CLDN8, COL1A1, COL3A1,
CPSF1, CSE1L, CSGALNACT1, CTSG, CYC1, CYP1B1, CYRIB, DFFA, DGAT1, DIDO1, DLK1, DUSP6, EAF2, EEF1D, EFR3A, ENTREP1, ERBB4, FABP7, FCER1A, FN1, FOS, FOXG1, FSTL1, FTH1, FZD5,
FZD7, GABRP, GAL, GALC, GDF15, GNAS, GOLM1, GPAA1, GPM6A, GPM6B, HBB, HEY2, HLA-B, HLA-C, HMG20B, HOXB2, HOXB6, HOXB7, HSF1, HSPA9, IGKV4-1, IMPA1, IMPA2, ITGA6, ITM2C,
ITPR1, KLF13, KRT20, KYNU, LAMP5, LAPTM4B, LAT2, LGALS1, LGR4, LGR5, LRIG1, LTF, LY6E, LY75, MAGEA3, MAGEA6, MAGT1, MAP2K2, MBP, MEF2C, MFAP2, MFSD12, MLANA, MTDH, MYOF,
NEBL, NELFCD, NFATC3, NPIPB3, NPTX2, NQO1, NRCAM, PLAC8, PLAGL1, PLEC, PLP1, PLPP2, PLPP3, PMP2, POLG2, POLR2E, PPP1CB, PRPF6, PSPH, QPCT, RAB2A, RAB40B, RASGRP2, RGS1, RNASE2,
RPS11, S100A6, SCGB1D2, SCGB2A1, SCGB2A2, SCRIB, SECISBP2L, SH3BGRL, SLC15A2, SLC26A3, SLC39A4, SLC52A2, SNRPE, SPINK5, SPON1, SRSF6, SST, ST6GALNAC2, STX16, SYNM, TAC1, TCEA1, TFAP2B, TFF3, TPBG,
TPD52, TRIM2, TXN, TYRP1, UGT8, VIM, WLS, YTHDF1, YWHAB, YWHAE, ZNF623, ZNF7

Gene set: SCF-SKBR3
